Gene set: Imiquimod (hydrochloride)_RKO
Species: Homo sapiens
Database: Harmonizome dataset Tahoe Therapeutics Tahoe 100M Perturbation Atlas
Description: Imiquimod (hydrochloride) perturbation in RKO cell line (Tahoe Therapeutics)
Set type: drug perturbation
Association: gene-drug perturbation associations by differential expression of gene following drug perturbation
Measurement: gene expression by RNA-seq

Increased expression (100):
- EEF2 (eukaryotic translation elongation factor 2)
- RPL3 (ribosomal protein L3)
- FRMD6 (FERM domain containing 6)
- FLNB (filamin B)
- PBX3 (PBX homeobox 3)
- DLC1 (DLC1 Rho GTPase activating protein)
- CALD1 (caldesmon 1)
- SAMD4A (sterile alpha motif domain containing 4A)
- SRRM2 (serine/arginine repetitive matrix 2)
- MCL1 (MCL1 apoptosis regulator, BCL2 family member)
- NAV2 (neuron navigator 2)
- SMURF2 (SMAD specific E3 ubiquitin protein ligase 2)
- ARHGEF28 (Rho guanine nucleotide exchange factor 28)
- SEMA3A (semaphorin 3A)
- IGF2BP2 (insulin like growth factor 2 mRNA binding protein 2)
- HIVEP2 (HIVEP zinc finger 2)
- ARHGAP22 (Rho GTPase activating protein 22)
- NCKAP1 (NCK associated protein 1)
- LPP (LIM domain containing preferred translocation partner in lipoma)
- STC1 (stanniocalcin 1)
- MAPKAP1 (MAPK associated protein 1)
- MACF1 (microtubule actin crosslinking factor 1)
- CORO1C (coronin 1C)
- TTR (transthyretin)
- ZEB1 (zinc finger E-box binding homeobox 1)
- PTK2 (protein tyrosine kinase 2)
- RACK1 (receptor for activated C kinase 1)
- PABPC1 (poly(A) binding protein cytoplasmic 1)
- TPM4 (tropomyosin 4)
- RPL4 (ribosomal protein L4)
- MMAB (metabolism of cobalamin associated B)
- ENO2 (enolase 2)
- HMGA2 (high mobility group AT-hook 2)
- ERBIN (erbb2 interacting protein)
- MAST4 (microtubule associated serine/threonine kinase family member 4)
- EXT1 (exostosin glycosyltransferase 1)
- APP (amyloid beta precursor protein)
- PRRC2B (proline rich coiled-coil 2B)
- ZNF438 (zinc finger protein 438)
- LAMB3 (laminin subunit beta 3)
- EIF3E (eukaryotic translation initiation factor 3 subunit E)
- NFAT5 (nuclear factor of activated T cells 5)
- SLC38A2 (solute carrier family 38 member 2)
- SAMD12 (sterile alpha motif domain containing 12)
- FRMD4A (FERM domain containing 4A)
- ERC1 (ELKS/RAB6-interacting/CAST family member 1)
- HDAC9 (histone deacetylase 9)
- DENND1A (DENN domain containing 1A)
- KMT2C (lysine methyltransferase 2C)
- RPL7 (ribosomal protein L7)
- FAM120A (family with sequence similarity 120 member A)
- DDAH1 (dimethylarginine dimethylaminohydrolase 1)
- CAPRIN2 (caprin family member 2)
- ZFC3H1 (zinc finger C3H1-type containing)
- TEAD1 (TEA domain transcription factor 1)
- PHC2 (polyhomeotic homolog 2)
- SSR3 (signal sequence receptor subunit 3)
- AFF1 (ALF transcription elongation factor 1)
- PGK1 (phosphoglycerate kinase 1)
- ATP13A3 (ATPase 13A3)
- FLNA (filamin A)
- SRRM1 (serine and arginine repetitive matrix 1)
- KAT6A (lysine acetyltransferase 6A)
- POTEF (POTE ankyrin domain family member F)
- PTPRG (protein tyrosine phosphatase receptor type G)
- PSMD2 (proteasome 26S subunit ubiquitin receptor, non-ATPase 2)
- BRD4 (bromodomain containing 4)
- GSE1 (Gse1 coiled-coil protein)
- MYH9 (myosin heavy chain 9)
- SMG1 (SMG1 nonsense mediated mRNA decay associated PI3K related kinase)
- PCBP2 (poly(rC) binding protein 2)
- UBC (ubiquitin C)
- EEF1A1 (eukaryotic translation elongation factor 1 alpha 1)
- HNRNPDL (heterogeneous nuclear ribonucleoprotein D like)
- HSP90AB1 (heat shock protein 90 alpha family class B member 1)
- ALCAM (activated leukocyte cell adhesion molecule)
- FEZ2 (fasciculation and elongation protein zeta 2)
- UBR5 (ubiquitin protein ligase E3 component n-recognin 5)
- KMT2E (lysine methyltransferase 2E (inactive))
- UAP1 (UDP-N-acetylglucosamine pyrophosphorylase 1)
- CAPN2 (calpain 2)
- ENO1 (enolase 1)
- RPS3 (ribosomal protein S3)
- PKM (pyruvate kinase M1/2)
- ECPAS (Ecm29 proteasome adaptor and scaffold)
- ANTXR2 (ANTXR cell adhesion molecule 2)
- WDR43 (WD repeat domain 43)
- OSBPL8 (oxysterol binding protein like 8)
- DHFR (dihydrofolate reductase)
- HSPA8 (heat shock protein family A (Hsp70) member 8)
- NUP58 (nucleoporin 58)
- RBPJ (recombination signal binding protein for immunoglobulin kappa J region)
- TPM3 (tropomyosin 3)
- CSDE1 (cold shock domain containing E1)
- PPP1R15A (protein phosphatase 1 regulatory subunit 15A)
- CLTC (clathrin heavy chain)
- UBA6 (ubiquitin like modifier activating enzyme 6)
- CEP250 (centrosomal protein 250)
- CDK6 (cyclin dependent kinase 6)
- ITGB1 (integrin subunit beta 1)

Decreased expression (100):
- HSPA5 (heat shock protein family A (Hsp70) member 5)
- ACTG1 (actin gamma 1)
- GAPDH (glyceraldehyde-3-phosphate dehydrogenase)
- RPLP1 (ribosomal protein lateral stalk subunit P1)
- MT2A (metallothionein 2A)
- TPT1 (tumor protein, translationally-controlled 1)
- RPL35 (ribosomal protein L35)
- RPL35A (ribosomal protein L35a)
- RPS21 (ribosomal protein S21)
- RPLP2 (ribosomal protein lateral stalk subunit P2)
- RPS24 (ribosomal protein S24)
- HSP90B1 (heat shock protein 90 beta family member 1)
- RPS8 (ribosomal protein S8)
- PTMA (prothymosin alpha)
- TNFRSF10D (TNF receptor superfamily member 10d)
- HSP90AA1 (heat shock protein 90 alpha family class A member 1)
- RPS6 (ribosomal protein S6)
- DIAPH3 (diaphanous related formin 3)
- RPS20 (ribosomal protein S20)
- RPL38 (ribosomal protein L38)
- ABL2 (ABL proto-oncogene 2, non-receptor tyrosine kinase)
- RPL9 (ribosomal protein L9)
- TNFRSF10B (TNF receptor superfamily member 10b)
- TIMP1 (TIMP metallopeptidase inhibitor 1)
- SMC4 (structural maintenance of chromosomes 4)
- RPL34 (ribosomal protein L34)
- POLR2A (RNA polymerase II subunit A)
- NAMPT (nicotinamide phosphoribosyltransferase)
- RRBP1 (ribosome binding protein 1)
- SPRED2 (sprouty related EVH1 domain containing 2)
- COG5 (component of oligomeric golgi complex 5)
- KPNB1 (karyopherin subunit beta 1)
- RPS15 (ribosomal protein S15)
- S100A6 (S100 calcium binding protein A6)
- BLZF1 (basic leucine zipper nuclear factor 1)
- RPS19 (ribosomal protein S19)
- IARS1 (isoleucyl-tRNA synthetase 1)
- RPL36 (ribosomal protein L36)
- RPL5 (ribosomal protein L5)
- RPS10 (ribosomal protein S10)
- HMGB1 (high mobility group box 1)
- DEK (DEK proto-oncogene)
- ZFR (zinc finger RNA binding protein)
- NUFIP2 (nuclear FMR1 interacting protein 2)
- HNRNPA2B1 (heterogeneous nuclear ribonucleoprotein A2/B1)
- RPL28 (ribosomal protein L28)
- RPS29 (ribosomal protein S29)
- MORF4L2 (mortality factor 4 like 2)
- GPHN (gephyrin)
- EEF1B2 (eukaryotic translation elongation factor 1 beta 2)
- TXNRD1 (thioredoxin reductase 1)
- ANKRD12 (ankyrin repeat domain 12)
- SCFD1 (sec1 family domain containing 1)
- NIPBL (NIPBL cohesin loading factor)
- TAF1D (TATA-box binding protein associated factor, RNA polymerase I subunit D)
- MTPN (myotrophin)
- RPLP0 (ribosomal protein lateral stalk subunit P0)
- RPS27A (ribosomal protein S27a)
- ATAD5 (ATPase family AAA domain containing 5)
- S100A2 (S100 calcium binding protein A2)
- FUS (FUS DNA/RNA binding protein)
- SGMS2 (sphingomyelin synthase 2)
- RPL37A (ribosomal protein L37a)
- CENPF (centromere protein F)
- WDR45B (WD repeat domain 45B)
- ZNF267 (zinc finger protein 267)
- MDM2 (MDM2 proto-oncogene)
- IRF2BP2 (interferon regulatory factor 2 binding protein 2)
- BRAF (B-Raf proto-oncogene, serine/threonine kinase)
- SPRY4 (sprouty RTK signaling antagonist 4)
- ASAP1 (ArfGAP with SH3 domain, ankyrin repeat and PH domain 1)
- TMSB10 (thymosin beta 10)
- RPL36A (ribosomal protein L36a)
- ASNS (asparagine synthetase (glutamine-hydrolyzing))
- RPS12 (ribosomal protein S12)
- TUBB4B (tubulin beta 4B class IVb)
- RPL27 (ribosomal protein L27)
- PRKRIP1 (PRKR interacting protein 1)
- SMYD3 (SET and MYND domain containing 3)
- RNF19A (ring finger protein 19A, RBR E3 ubiquitin protein ligase)
- GTF2B (general transcription factor IIB)
- RPS11 (ribosomal protein S11)
- SDCBP (syndecan binding protein)
- SERBP1 (SERPINE1 mRNA binding protein 1)
- NASP (nuclear autoantigenic sperm protein)
- GARS1 (glycyl-tRNA synthetase 1)
- CAPZA1 (capping actin protein of muscle Z-line subunit alpha 1)
- CDCP1 (CUB domain containing protein 1)
- EZR (ezrin)
- S100A10 (S100 calcium binding protein A10)
- NOP58 (NOP58 ribonucleoprotein)
- ARL6IP1 (ARL6 interacting reticulophagy regulator 1)
- ARF4 (ARF GTPase 4)
- MT1X (metallothionein 1X)
- PSIP1 (PC4 and SRSF1 interacting protein 1)
- EEF1D (eukaryotic translation elongation factor 1 delta)
- TFPI (tissue factor pathway inhibitor)
- ATF4 (activating transcription factor 4)
- TOPBP1 (DNA topoisomerase II binding protein 1)
- SYNE2 (spectrin repeat containing nuclear envelope protein 2)
